Organism: Homo sapiens
Source: Enrichr library LINCS L1000 Chem Pert
Set type: genes differentially expressed after treatment with a drug or compound
Resource: https://clue.io/

Up-regulated or higher (62):
- ABCA5 (ATP binding cassette subfamily A member 5)
- ABCA6 (ATP binding cassette subfamily A member 6)
- ADCY2 (adenylate cyclase 2)
- AKR1B1 (aldo-keto reductase family 1 member B)
- AKR1C3 (aldo-keto reductase family 1 member C3)
- ALG12 (ALG12 alpha-1,6-mannosyltransferase)
- ANKRA2 (ankyrin repeat family A member 2)
- ANP32E (acidic nuclear phosphoprotein 32 family member E)
- APOOL (apolipoprotein O like)
- ARFGEF2 (ARF guanine nucleotide exchange factor 2)
- ARHGAP19 (Rho GTPase activating protein 19)
- ARHGAP25 (Rho GTPase activating protein 25)
- ATF1 (activating transcription factor 1)
- ATF4 (activating transcription factor 4)
- ATP2B3 (ATPase plasma membrane Ca2+ transporting 3)
- ATP2C1 (ATPase secretory pathway Ca2+ transporting 1)
- ATXN2L (ataxin 2 like)
- BCL10 (BCL10 immune signaling adaptor)
- BCL2 (BCL2 apoptosis regulator)
- BET1 (Bet1 golgi vesicular membrane trafficking protein)
- BZW1 (basic leucine zipper and W2 domains 1)
- CACNG4 (calcium voltage-gated channel auxiliary subunit gamma 4)
- CAPG (capping actin protein, gelsolin like)
- CD320 (CD320 molecule)
- CD84 (CD84 molecule)
- CDC40 (cell division cycle 40)
- CDCA4 (cell division cycle associated 4)
- CENPS (centromere protein S)
- CETN2 (centrin 2)
- CITED2 (Cbp/p300 interacting transactivator with ED-rich tail 2)
- CLDN7 (claudin 7)
- CLN8 (CLN8 transmembrane ER and ERGIC protein)
- CTBP2 (C-terminal binding protein 2)
- DHRS7 (dehydrogenase/reductase 7)
- EHMT1 (euchromatic histone lysine methyltransferase 1)
- ENDOU (endonuclease, poly(U) specific)
- ERG (ETS transcription factor ERG)
- FAM149B1 (family with sequence similarity 149 member B1)
- FBXO11 (F-box protein 11)
- FEV (FEV transcription factor, ETS family member)
- FUBP1 (far upstream element binding protein 1)
- GAPDH (glyceraldehyde-3-phosphate dehydrogenase)
- H3C11 (H3 clustered histone 11)
- HLA-DMA (major histocompatibility complex, class II, DM alpha)
- HLA-DRA (major histocompatibility complex, class II, DR alpha)
- HNRNPAB (heterogeneous nuclear ribonucleoprotein A/B)
- HNRNPH3 (heterogeneous nuclear ribonucleoprotein H3)
- ITCH (itchy E3 ubiquitin protein ligase)
- KCND3 (potassium voltage-gated channel subfamily D member 3)
- KCTD5 (potassium channel tetramerization domain containing 5)
- LDAH (lipid droplet associated hydrolase)
- LINC01565 (long independently transcribed non-coding RNA 1565)
- MTCL1 (microtubule crosslinking factor 1)
- MVB12B (multivesicular body subunit 12B)
- NTRK2 (neurotrophic receptor tyrosine kinase 2)
- NUP62 (nucleoporin 62)
- OGT (O-linked N-acetylglucosamine (GlcNAc) transferase)
- PAX8 (paired box 8)
- PRAF2 (PRA1 domain family member 2)
- PROM1 (prominin 1)
- TBC1D1 (TBC1 domain family member 1)
- TSKU (tsukushi, small leucine rich proteoglycan)

Down-regulated or lower (50):
ABCC3, ABCE1, AGRN, ARID4B, ARL3, ARPP19, ASMTL, ASS1, ATXN1, ATXN7L1, BABAM2, CACYBP, CAD, CCKAR, CEACAM5, CGREF1, CHP2, CLDN11, CNOT8, COMT, COQ8A, COX7A2, CRBN, CREB1, DCAF13,
DDX3X, DENR, DNAJC9, ERG28, GNAS, GRK6, GTF2E2, HDC, HTR3A, IL1R1, MAPKAPK2, NOLC1, NPAS2, NUS1P3, ODAD2, PRY, PTPRF, RECK, SPAG7, STAMBP, TGFBR2, TP53BP1, TRAPPC3, TRPM3, ZNF821

Gene list: CPC001 HA1E 6H-kf 38789-10.0
